Organism: Homo sapiens
Source: Enrichr library RNAseq Automatic GEO Signatures Human
Set type: genes differentially expressed between conditions of a GEO RNA-seq study

Up-regulated or higher (250):
AASS, AC008522.1, ACTRT3, ADGRF5P1, ADNP2, AFF4, AGO2, AGPAT4, ALDH1A3, AMMECR1L, ANKRD28, ANKRD9, AP000769.1, AP1AR, AQP4, ARHGEF7, ARID4B, ARL5B, ASPH, ATAD2B, ATP8A1, ATXN7, AXIN2, BAZ1A, BCL2L2,
BCL3, BCL6, BEGAIN, BEND3P1, BIVM-ERCC5, BLOC1S6, BMP8B, BRAF, BTG3, BYSL, C1orf167, CA13, CACNB4, CAMK1D, CAMSAP2, CCNL1, CCT8P1, CDK2, CFLAR, CH25H, CHIA, CHUK, CLIP1, CLUHP3, CMAHP,
CNKSR3, CRYBG1, CSPG4P11, CSPG4P12, CTTNBP2, CUL4A, DDIT4, DDX3Y, DHX15, DHX33, DNAJC15, DNMBP, DOCK5, DOT1L, E2F6, EFNA1, EGFR, EIF1AY, EOGT, ESYT3, FAM135A, FBXO28, FCHO2, FLG, FLRT3,
FRMD4B, GALNT4, GANC, GATC, GNPNAT1, GRB10, GSTA4, HDX, HIPK3, HIVEP2, HNRNPA1L3, HOMER1, HOOK3, HYCC1, ICAM5, ID1, IER3, INPP1, INTS6, KCTD3, KDM5D, KIF12, KLHL2, KRR1, KRT16P1,
KRT16P2, LARP4, LNX2, LONRF1, LONRF2, LRMDA, MAFK, MAK16, MAT2A, MCF2L, MICA, MLLT11, MPZL3, MRPL32, MST1L, MTPAP, MTUS1, MYSM1, NAB2, NALF1, NBPF20, NFKBIZ, NLGN4Y, NOM1, NOTCH2NLA,
NSUN4, NTM, NUDT16, NUP58, OSMR, PANK3, PDE4D, PDE8A, PELI1, PER2, PFKFB3, PGS1, PHLDB2, PIGA, PIP5K1A, PITRM1, PKD1P1, PLAGL2, PLEKHA1, PLK2, PMFBP1, POLR2J2, POLR3E, PPP1R9A, PPRC1,
PRKCA, PRKY, PRR5-ARHGAP8, PTAR1, PTGS2, PTPRE, PURB, QTRT2, RAB7B, RALGAPA1, RASAL2, RASEF, RBM14-RBM4, RBM3, RDH10, REL, REV1, RIOK3, RNF217, RP11-468E2.2, RPS4Y1, SAT1, SBNO2, SCHIP1, SCML1,
SEH1L, SENP3-EIF4A1, SETD9, SHTN1, SIRAL2, SLC16A12, SLC26A1, SLC26A9, SLC36A4, SLC5A9, SMURF1, SNTB1, SOCS4, SOWAHC, SPIN1, SPRY2, SPTSSA, SSH1, STK31, STK32B, SULT1B1, SVIL, SYNJ2, SYTL4, TANC1,
TANC2, TEX10, TMEM126B, TMEM43, TMPRSS2, TNFRSF10B, TNFRSF10D, TNIK, TNKS2, TPP2, TPPP, TRDMT1, TRIO, TRIP10, TRPC6, TSC22D1, TSC22D2, TSHZ3, TVP23C-CDRT4, TXLNGY, UBE2Q2P1, UBE2Q2P2, UGCG, USP37, USP9Y,
UTY, VEGFA, VMP1, WDR43, WSB1, WWTR1, YBX3, YOD1, ZBTB43, ZCCHC14, ZDHHC21, ZFP36L2, ZFY, ZNF141, ZNF189, ZNF445, ZNF449, ZNF461, ZNF516, ZNF562, ZNF587B, ZNF614, ZNF682, ZNF778, ZNF8

Down-regulated or lower (250):
ABCD2, ADGB, ADGRG5, AKAP14, ALDH18A1, ANKFN1, APOBEC3C, ARMC3, ATP2A3, B3GALT5, BCAR3, BCL2L12, BMP6, BORCS8-MEF2B, C11orf16, C11orf24, C12orf75, C1orf115, C1orf87, C4A, C4B, CA5BP1, CAPSL, CATIP, CCDC17,
CCDC81, CCL15-CCL14, CD27, CD82, CDHR4, CDK2AP2, CFAP100, CFAP161, CFAP276, CFAP299, CFAP43, CFAP52, CFAP57, CFAP65, CFAP73, CFAP77, CFAP90, CH17-224D4.1, CHID1, CIBAR2, CIDEB, CIMIP1, CIMIP2B, CISD2, CLDN10,
CNPY3, CRISP2, CST5, CTD-2007N20.1, CWH43, CYP2F1, DERL3, DGCR6L, DHRS4, DNAAF8, DNAH10, DNAH3, DNAH9, DNAI1, DRC1, DRC2, DYNLL1, ECRG4, EIF3CL, ENC1, ENKUR, EPHB2, FAM3D, FCGBP, FDX2,
FHAD1, FKBP11, FOXJ1, GADD45GIP1, GAS2L2, GFRA3, GJA5, GNA14, GPR162, GRIN3B, GSTA1, GSTT1, H4C14, HLA-DRB1, HOATZ, HRK, HS3ST1, IDH2, IGHG1, IGHG3, IGHG4, IGHGP, IGHM, IGHV1-46, IGHV3-15,
IGHV3-21, IGHV3-23, IGHV3-48, IGHV3-49, IGHV3-64, IGHV3-7, IGHV4-34, IGHV4-39, IGHV4-59, IGKC, IGKV1-12, IGKV1-16, IGKV1-39, IGKV1-8, IGKV1D-39, IGKV1D-8, IGKV2D-28, IGKV3-11, IGKV3-15, IGKV3-20, IGKV3-7, IGKV3D-11, IGKV3D-15, IGKV4-1, IGLC1,
IGLC2, IGLC3, IGLL5, IGLV2-11, IGLV2-14, IGLV2-18, IGLV2-23, IGLV3-19, IGLV3-21, IL33, ISLR2, JSRP1, KCNRG, KHK, KLK12, KRT19P1, KRTCAP2, LCN2, LDLRAD1, LDLRAD2, LGALS9B, LGR5, LRRC10B, LRRC46, LRRC61,
LRRC71, LRRC73, LRRC74BNL, LRWD1, LSM10, LTA, MAF, MANF, MAP1A, MARCHF10, MARCKS, MRPL40, MRPS24, MTFR2, MUC5B, MZB1, NAT14, NELL2, NHERF1, NHLRC4, NPR2, NRCAM, NSMCE1, NTHL1, NUCB2,
ODAD2, ORAI1, OXTR, P3H3, PACRG, PCBP3, PDIA4, PDK1, PDK2, PDZD4, PGBD5, PHGDH, PIH1D2, PLD4, PLEKHA6, PLPPR3, PNPLA4, PPM1N, PRPH, PRSS21, PSENEN, PYCR1, RAB37, RAD54B, ROPN1L,
RP11-1212A22.4, RP11-134F2.8, RPL17-C18orf32, RSPH1, RSPH10B, RSPH4A, RSPH9, RUNX1T1, S100B, SAA1, SAA2, SAXO4, SCGB1A1, SCGB3A1, SDF2L1, SEC11C, SF3B5, SIRPG, SLC1A4, SLC23A1, SLC61A1, SMARCAL1, SMPD3, SNTN, SPEF1,
SPMIP6, SSR4, STOML3, STOX1, TEKT1, TF, TMEM26, TNNI3K, TPSD1, TSNAXIP1, TTC16, TTC29, TTC9C, TUBA4B, TXNDC5, UBL7, VWA3B, WNK2, WNT10B, ZBBX, ZFHX2, ZMYND10, ZNF474, ZNF559-ZNF177, ZRSR2

Gene set: Select Correlative Interstitial Pneumonia GSE73189 2
Study: GSE73189
